# Bicaudal C1 E13 Pancreatic GSE58833 1

Organism: Mus musculus
Source: Enrichr library RNAseq Automatic GEO Signatures Mouse
Set type: genes differentially expressed between conditions of a GEO RNA-seq study

Up-regulated or higher (250):
Mcpt2, Sipa1l2, Rhobtb1, Scube3, Zfp593os, Gpihbp1, Aire, Smurf1, Cdh5, Pitx2, Rps3a3, Plod1, Sdk1, Bahcc1, Myh3, Musk, Aox3, Cma1, Gabra5, Rnps1-ps, Acoxl, Ccar2, Dnm1, Gm4875, Actc1,
Adgra2, Egln3, Nkx2-5, Pdgfrb, Nkx3-2, A930033H14Rik, Mapk8ip3, Tbc1d22a, Ltbp4, Fabp4, Pwwp3a, Abl1, Pgk1, Tnfaip8l2, Fap, Mmp14, Llgl1, Selenbp1, Gm5859, Pgap6, Ldlrad4, Sorcs2, Kcna5, Dennd2a, Ecel1,
Arap1, Jdp2, Nab2, Cd1d2, Agrn, Pde4b, Gm7340, Gm20521, Adamts17, Sema3c, Mgat5, Zscan2, Sncg, Phactr1, Pfkm, Flnc, Arsa, Stoml1, Pcbp3, Lgi1, Enpep, Dchs1, Mapk7, Pfkfb3, Ccdc141,
Cnot12, Scube1, Cnn2, Hoxa6, Ercc2, Adgrl1, Myod1, Gm5537, Itpkb, GM42641, Lbh, Lztr1, Nynrin, Plekhh1, Pcx, Ak4, Lrp1, Hmga1b, Gsn, Ntrk1, Dock6, Hdac5, Gm38317, Pcdhgc3, Slc16a3,
Ldha, Tpi1, Arhgef4, Fmnl3, Gm28635, Trank1, Icam2, Inka1, Kcp, Hdc, Pdk1, Plcb3, Kirrel1, Zfp647, Pik3r2, Tll1, Tesc, Zswim4, Myo1c, Mcpt4, Fam162b, Hk1, Slc7a11, Mst1r, Akna,
Evi5l, Cacna1g, Rasgrp4, Mmp11, RP23-218K15.5, Plekhg2, Lrrc20, Myh10, C1qtnf9, Apoe, Disp3, B3gnt8, Exoc3l, Kcne3, Rasa4, Arap3, Runx2, Vcp, Eno1, Pirt, Pfkl, Bnip3, Pip4k2b, Ryr1, Rgs3,
Nrsn2, Plxna3, Ushbp1, Cpxm1, Pkd1, Mgarp, Pwwp4a, Adgrb2, Il11ra1, Gys1, Il17rd, Brinp3, Rps3a2, Clec16a, Dlg4, E030030I06Rik, Rnf157, Flna, Glo1-ps, Frmpd4, Gm7902, Mybpc1, Gm20662, Tnfrsf9, Sulf2,
Trhde, Phf1, Tnc, Itga1, Micu1, Ciart, Itga5, Calcoco1, Emilin1, Ppp1r18, Tns2, Fhod1, Tnnt1, Kif21b, Vgll4, Barx1, Dbn1, Rab3a, Snrpn, Rgp1, Fgfr1, Efna3, Ppp1r12c, B4galnt4, Agap2,
Mtss2, Efs, C1qtnf7, Trf, Iqce, Szt2, Pecam1, Fgd5, Adamts7, Trpm5, Ablim1, Six2, Afap1l2, Slc12a5, Tmem267, Cacnb3, Clip2, Ptprs, Slc2a1, Ldhb, Gm15583, Abcc9, Myog, Slc8b1, Apln,
Rab11fip3, Sema5b, Myo18b, Bcl9, Rplp0, Maml3, P3h3, Gm525, Tpsab1, Epb41l2, Pdlim2, Ptpdc1, Ccdc9, Piezo1, Itgb5, Snx29, Wnt11, Boc, Aldoa, Narf, Notch3, Plekha6, Sema4c, Moxd1, Gm8494

Down-regulated or lower (250):
Thoc1, Tmed5, Emb, Fam237b, Pde3b, Zfp960, Washc3, Ift70b, Echdc1, Gm12418, Cldn12, Pbk, Cmpk2, Nectin3, Nudt19, Gpi-ps, Hes1, Fcnb, Ids, Hacd3, Gata6, Zdhhc2, Dnaja1, Hypk, Cfap210,
Gmfb, Gm9847, Chmp1b, Ap1s3, Selenot, Gm4742, Gdpd1, Cd59b, Yipf4, Dcn, Vegfd, Ramac, Fam3c, Pah, Hmgn2, Ces1d, Chordc1, Akr1c12, Rnf138, Gm14226, Cldn2, Slc2a2, Fam241b, Dct, Anks3,
Macc1, Prox1, Crp, Hprt1, Jade3, Pla2g2d, Erhrt-ps, Cmah, Svip, Tmed7, Stfa3, Gas2l3, Mpc1, Mad2l1, Tlnrd1, Ugt2b35, Cdc50a, S100a8, Sfpq, Cxxc4, Gm10617, Igfbpl1, Smarca5, Gm8893, Tmem33,
Nop58, Arrdc4, Bhmt2, Olfm4, Vit, Fpr2, Adamts16, Lcn2, Rab39b, Dmgdh, Hspa5, Nkx2-2, Dmd, Zfp946, Hspd1, Nxt2, BC100530, Stfa2l1, Amd2, Ngp, Ptp4a1, Reg3d, Man1a, Camp, Gadd45a,
Nefl, Eif3j2, Prps2, Lratd2, Fpr1, Kcnk3, Ccna2, Dipk2a, Lrrc8e, Hsp90aa1, Gc, Rer1, Gm15459, Pclaf, Il11ra2, Ppm1h, Insm1, Socs2, Jpt2, Tmed2, Adamts18, Dach1, Ifitm6, Ldlrad3, Nopchap1,
Ugt8a, Elovl2, Gm7452, S100a9, Slc5a9, Eif1a, Tbx18, Slc28a2b, Cstdc4, Hmgb1, Vps37a, Nudcd2, Lyve1, Naa30, Clxn, Ccne2, Mgat2, Gm7658, Timm23, Bicc1, Gm6645, Rsad2, Slitrk4, Ptges3, Sox9,
Pkd2, Eif2s2, Ufm1, Hapln1, Ndc1, Dmrta1, Gm14414, Pappa, Vma21, Neurog3, Pcyt1b, Calcr, Epb41l4b, Shcbp1, Snrpb2, Rnaseh2b, Hsph1, B4galt6, Tdg-ps, Cox7c-ps1, Pno1, Plpp6, Dynll2, Strbp, Dsc3,
Ndufaf4, Cd164, Erap1, Akr1c19, Cer1, Anxa9, Pwwp4b, Shisa3, Sms, Rpgrip1, Ankrd13c, Uqcrb, Gm12573, Mmgt1, Znrf2, Ltf, Stfa2, Sypl1, Atp6v1h, Emc6, Gm8146, Endod1, Gm9923, Ptx3, Hnrnpa3,
Trim59, Fdx1, Mab21l1, BC023829, Dhfr, Bhlhb9, Ccdc198, Srsf2, Ank, Il11ra3, Steap1, Nol7, Rpe, Vbp1, Spc25, Ca4, Gm15442, Rps13, Mettl23, Lypla1, Serp1, Gsta3, Mob4, Ipo7, Elovl7,
Prodh2, Timm8a1, Steap2, Spata24, Srsf1, Grin3a, Dis3, Slc35a3, Hhip, Ifit1, Srsf10, Acss3, Hnrnpu, Naa50, Arl6, Gng5, Vcp-rs, Tardbp, Bhlhe23, Slc26a7, Cacybp, Dcx, Rtn3, Gm4924, St3gal6

Study: GSE58833
